Microrna-802 Paneth Expansion Wnt GSE148198 1
Mus musculus, Enrichr library RNAseq Automatic GEO Signatures Mouse

Study: GSE148198
Set type: genes differentially expressed between conditions of a GEO RNA-seq study

Up-regulated or higher (250):
Adam10, Adgrg6, Ago2, Ahctf1, Akap13, Alg10, Ammecr1, Ang4, Anln, Anp32e, Api5, Aqp4, Arfgef3, Arhgap11a, Arhgap5, Arhgef38, Asf1b, Aspm, Ass1, Atad2, Atm, Atp10b, Atp11c, Axin2, B4galnt3,
Baiap2l1, Baz1a, Baz1b, Bcl7a, Bdp1, Bid, Birc6, Bltp1, Bmp8b, Bub1, Bub1b, Camk1d, Cbl, Cbx5, Ccl24, Ccl28, Ccna2, Ccnf, Cd164, Cd2ap, Cdo1, Ceacam1, Cemip, Cenpe, Cenpf,
Cep350, Ces1d, Chic1, Ckap2l, Ckap5, Clca3a2, Clic4, Creb1, Cry1, Cttnbp2nl, Dcaf1, Dcp2, Defa32, Defa33, Dennd4c, Depdc1a, Desi2, Dhx9, Dmd, Dpf3, Duox2, Duoxa2, Ect2, Edem1, Eea1,
Eif3j2, Eif4a-ps4, Enpp7, Ermp1, Esco2, Etv6, Fat1, Fermt1, Fgf15, Foxm1, Gabpb2, Gm10052, Gm11258, Gm15784, Gm2223, Gm5537, Gm5641, Grhl2, Gsn, Gvin2, Gvin5, Heg1, Hivep1, Hivep2, Hmgb2,
Hmgn1, Hmmr, Hnrnpa1, Cpd, Hsph1, Htt, Huwe1, Hycc1, Iars1, Ifit1bl1, Il22ra1, Il6st, Incenp, Ino80d, Rif1, Ipo5, Itga2, Itgam, Kat6a, Kdm7a, Kif11, Kif14, Kif20a, Kif20b, Kif21a,
Kif2c, Kif4, Kifc1, Kmt2a, Knl1, Las1l, Lcor, Lrig1, Lrrc75b, Lyzl4, Macf1, Mastl, Mbnl3, Mcc, Mecom, Mga, Mgam2-ps, Mki67, Mphosph9, Mreg, Mt1, Muc13, Myo10, Myo5b, N4bp2,
Nav1, Ncapd2, Ncapg, Nckap5, Ndc1, Nf1, Nfkb2, Nipbl, Nod2, Nos2, Nox1, Nsd2, Nuf2, Nup133, Nup160, Orc2, Pbrm1, Pcdh8, Pclaf, Pde11a, Pde5a, Pdpr, Pex26, Pgm2l1, Phc3,
Phip, Pitrm1, Plk4, Polq, Pom121, Pou2f1, Ppargc1b, Ppp1r16b, Prc1, Prelp, Prr11, Ptprd, Rab8b, Racgap1, Rad50, Rapgef6, Rnaseh2b, Rnf24, Rorc, Rpa1, Rpl15-ps3, Rrm1, Sema6d, Senp5, Sgo1,
Shank2, Slc28a3, Slc35f2, Slc4a4, Slc5a8, Slc9a3, Slf2, Slfn9, Smad1, Smc2, Smc4, Spen, Spring1, Ssh2, Stab1, Steap2, Syde2, Tbl2, Tctn3, Tead1, Tgm2, Thap2, Tiam1, Ticrr, Tlr2,
Tmcc3, Tmed9, Tmtc2, Tmtc3, Tnfrsf11a, Top2a, Topbp1, Tpr, Tpx2, Traf3, Ttk, Ttc9c, Tubb5, Ubn2, Usp24, Usp31, Usp34, Utp20, Vps13a, Wnk1, Zbed4, Zdhhc21, Zfp704, Zscan20, Zwilch

Down-regulated or lower (250):
Kank1 Igkc Plac8 Ephx1 Ppp2r2d Pcyt2 Jchain Irs2 Dnah17 Atp5mk Cpn1 Ahsa2 Tubal3 Acadl Gmfg Ndufb4 Flcn Aldh1a7 Slc7a15 Ndufa3 Sirt7 Mettl26 Abcc6 Cdip1 Abhd4
Ost4 Tha1 Ndufb3 Cnih1 Sirt2 Gpd1 Bloc1s1 Acadvl Mcoln1 Acaa2 Smim20 Uckl1 Mgst2 Phospho1 Acaa1a Cda Igha Atp6v0b Upb1 Akap8l Nr1d2 Frmd8 Uqcrh Pparg Chkb
Cyp2d10 Cpt1a Cyp4f13 Hmgcs1 Akr1c13 Rgl2 MARC2 Mcl1 Fcsk Higd1a Hdac11 Idh1 Nherf4 Oaz2 Cbr1 Atp5mg Calml4 Smim22 Nr1d1 Irag2 Aldh2 Otop3 Grcc10 Gstm2 Slc25a45
Gm15331 Fdft1 Mpp4 Hs1bp3 Hsd3b7 Cox7a1 Adtrp Mfge8 Glo1 Scarf1 Naprt Ech1 Odad1 Htatip2 Wsb2 Ces2g Akr7a5 Pdcd6 Dbi Wsb1 Gpx4 Plpp5 Acot1 Ttll2 Nr0b2
Evpl Tmem14a Rassf7 Gstk1 Erlin1 Tcf23 Plcd1 Eci2 Gnptg Acad11 Slc7a7 Slc23a2 Ndufa7 Bcat2 Ldlr Hsd17b8 Ces1f Gucd1 Cox7a2l Gkn3 Aspscr1 Epha1 Hadha Vamp2 Acot6
Cyp2c23 Aamdc Rad9b Foxq1 Arg2 Hint2 Ifnar2 Slc12a9 Tmem150a Leap2 Gstt1 Ticam1 Ugt1a1 Sh3glb2 Slc2a5 Cryl1 Etfb Nr1i3 Akr1c19 Apoc2l Sat1 Pfdn5 Unc93a Ethe1 Atp5if1
Hes6 Slc22a1 Acy3 Rsrp1 Il15 Slc27a2 Ugt2b5 Mterf2 Galk1 Bckdha Eci3 Spata2l Echdc2 Ftl1 Aprt Bbox1 Arhgef2 Gm28040 Mpp1 Ebpl Slc67a1 St6galnac2 Ppdpf St6galnac6 Ctsa
Krabd3 Adh1 Ndufa1 Gstm7 Neil1 Atox1 Scrn2 Pigc Dgcr6 Prap1 Fibp Fabp1 Xylb Ptprs Sh2d6 Dcxr Msmo1 Tma7 Gm29216 Slc35e3 Chpt1 Atxn1 Cops9 Acacb Trib3
Unc93a2 Gstz1 Arsa Gstm6 Atp5f1e Recql5 Npepl1 Gstp2 Rhebl1 Fuom Wdr90 Osbpl3 Vwa8 Pim3 Pdk2 Ebp Adh4 Ppox Phf1 Snrpn Prdx2 Gm20695 Adh6a Mea1 Glod5
Gpt Csf2 Ccdc120 mt-Nd3 Me1 Ovol1 Cox7b Creb3l3 Fam98c Cmbl A530084C06RIK Aldoc Afmid Xkr9 Dus2 Kremen2 Slc26a11 Insig1 Fcgrt Mbl2 Peds1 Acads Mnmip1 Tm4sf4 Lmcd1
